Gene list: CRCGN017_MCF10A.TP53.M_24H:A22
Species: Homo sapiens
Database: Harmonizome dataset Carcinogenome Chemical Perturbation Carcinogenicity Signatures
Description: ammonium-perfluorocaprylate 98.98 um perturbation at 24 h in MCF10A.TP53.M (Carcinogenome)
Set type: small molecule perturbation
Association: gene-small molecule perturbation associations by differential expression of gene following small molecule perturbation
Measurement: gene expression by L1000 assay

Increased expression (34):
- TLR4 (toll like receptor 4)
- MAP7 (microtubule associated protein 7)
- APOE (apolipoprotein E)
- EZH2 (enhancer of zeste 2 polycomb repressive complex 2 subunit)
- IGHMBP2 (immunoglobulin mu DNA binding protein 2)
- PSMD10 (proteasome 26S subunit, non-ATPase 10)
- CNRIP1 (cannabinoid receptor interacting protein 1)
- FAM20B (FAM20B glycosaminoglycan xylosylkinase)
- PLS1 (plastin 1)
- CASC3 (CASC3 exon junction complex subunit)
- HNRNPH2 (heterogeneous nuclear ribonucleoprotein H2)
- PTPRJ (protein tyrosine phosphatase receptor type J)
- RANBP2 (RAN binding protein 2)
- GASK1B (golgi associated kinase 1B)
- DNTTIP2 (deoxynucleotidyltransferase terminal interacting protein 2)
- MNAT1 (MNAT1 component of CDK activating kinase)
- PTPN6 (protein tyrosine phosphatase non-receptor type 6)
- NISCH (nischarin)
- DUSP14 (dual specificity phosphatase 14)
- GSTA4 (glutathione S-transferase alpha 4)
- TRIM25 (tripartite motif containing 25)
- MORF4L2 (mortality factor 4 like 2)
- PCF11 (PCF11 cleavage and polyadenylation factor subunit)
- POLR1F (RNA polymerase I subunit F)
- LRRC31 (leucine rich repeat containing 31)
- NCBP3 (nuclear cap binding subunit 3)
- BNIP2 (BCL2 interacting protein 2)
- NXT2 (nuclear transport factor 2 like export factor 2)
- HAPSTR1 (HUWE1 associated protein modifying stress responses)
- CYTH1 (cytohesin 1)
- JMJD1C (jumonji domain containing 1C)
- ZNF589 (zinc finger protein 589)
- HERC1 (HECT and RLD domain containing E3 ubiquitin protein ligase family member 1)
- TRMT11 (tRNA methyltransferase 11)

Decreased expression (31):
KRT14, KIF14, CAB39, TUBA4A, CCDC86, MTFR1, BID, RPN1, PCNA, G3BP1, PRKX, DDRGK1, ATP6V0B, ERC2, TENT4A, PANK2, PPP2R5E, CDS2, MT1X, TM9SF2, ANXA8L1, UMOD, CBR3, RXYLT1, POLH,
EVPL, TM9SF3, PLOD3, SECTM1, LRRC41, SMIM40
